Nicotinamide
Homo sapiens, Enrichr library LINCS L1000 Chem Pert Consensus Sigs

Set type: genes differentially expressed after treatment with a drug or compound
Resource: https://maayanlab.cloud/sigcom-lincs/#/Download

Up-regulated or higher (246):
NEMP1 SLC39A14 AQP3 CA2 MMP1 MECOM ST6GAL1 HSPE1 PLAU F5 A2M ATAD2 ZNF189 PLAT SEPHS1 FBXO21 NID1 PAH SLC2A5 GBP1 B2M ASAP1 TWSG1 RMI1 ACOT9
CDKN3 MUC5AC TSPAN8 FKBP5 SMC2 RBBP4 CXCL8 MRPL57 TBX3 BHLHE41 COL10A1 LGALS4 FOXO1 MSLN HSPH1 CD74 CLEC5A TBC1D15 RPS5 MRPL42 HIGD1A RPL29 DDX60 PPP1R13B RBBP7
STAR LRIG1 SLC6A8 CTSH RANBP9 SOD2 CDC20 HLA-DRB1 SCG5 TFDP1 UBE2A DNAJA1 ADD3 IFRD2 CCL20 TMEM158 FGF9 HSP90AB1 GABRP CAMK2N1 SORD PGAM1 DAXX MTUS1 CXCL2
IFI16 SDC2 PAICS EGF EIF5A PPA1 CHEK2 MT1H GNG5 SOX9 COL15A1 MAGEB2 COL4A5 CPS1 POSTN TFRC CLDN8 ZFYVE21 HSP90AA1 CHGB ZNF200 TNFAIP6 MAF PCLAF APBB2
MSL1 HLA-B CCNB1 ATP1A1 MT1X EIF2S3 PEG3 MSMB GOLGA7 TMEM70 MRPS16 HSPA4 MT1E EGFL6 FABP5 TBC1D4 PBK TYMS LAMP5 SOBP PCNA RAB13 TESK1 DTL PODXL
LEF1 HSPD1 CXCL1 PRDX2 WT1 CASP2 SPARC CXCL3 PDZD2 IRS2 SELENOP MEX3D PPP1CC PSMD4 PDE4B HOXB6 SLC16A1 ARAP2 PSMD6 RAB21 IRAK3 SOD1 ISG20 MEIS1 HSPA8
ZWINT LTF PRIM1 SGCB SSX2IP C3 CDKN2C MMP11 DNAJC9 GINS1 HMMR S100P SRGN APOO CEACAM1 PI3 LRRC17 PRKACB MMD JPT1 GPR37 MMP9 NUSAP1 SCML1 XPO7
RPS25 CCT2 FDX1 ANXA3 SCGB1D2 SRSF1 PTGER3 ALDH5A1 ARL6IP1 PSMD10 CKS2 LYZ SAT1 RPL14 SERPINB5 CENPF GATM MAT2A GREB1 MT1HL1 MT1G GNAS IL17RB NXT2 ARHGAP6
NUDT21 MICB SPP1 TCN1 MS4A3 TPX2 BMP4 CXCL5 ENPP4 GAS1 SCYL2 SHC1 HPRT1 BTG3 GNA15 RGCC SLC6A14 UNG GLUL UPF3B TUBB2A ALDH1A2 SFRP1 PTTG1 MYBPC1
FCGBP VSNL1 RBBP8 RRM2 SULT1C2 PRC1 SELENBP1 DLK1 ITGA6 CARMIL1 LY75 KIFC1 SLBP NUP107 MT1F GOLM1 GASK1B PLCL1 HYAL1 F13A1 CFI

Down-regulated or lower (245):
MET PLD3 PTPRD TNS3 FXYD5 KLF2 DNASE1L3 PRSS8 PTP4A3 ENAH AKR1C1 MYOF SKAP2 GLS CNPY3 PKD2 NXN MTCL1 PRODH FCMR ELN PRKCZ SNF8 INPP5A NRIP1
ITGA3 CD9 MID1 NAPA PLA1A ATP2A3 HLA-DPB1 DHCR7 GNAI1 DGKZ CPSF4 SLC2A6 FBN2 RIPOR2 ABCG2 MEF2C AKR1C2 PPFIBP2 ITGA4 PEG10 ARID1A RRBP1 EMP3 PTGS2 CPA3
NKX2-1 NDNF TPM1 ZSCAN18 DCLK1 SCN3A SPINK2 PTPRCAP SLC26A2 CASD1 ADRB2 NR2F6 GGTLC1 HMGN3 GADD45A PPP1R3C APOD CTSZ PRUNE2 SERTAD2 EML3 PPP1R7 EHBP1L1 SPON1 TRPV2
FEZ1 CELF2 ASNS TAGLN SFTPB TRAPPC6A JUND ERBB4 JAM3 CD300A NOTCH3 CABIN1 SLC4A2 CD52 SLCO2A1 PMP22 TNK2 CFP MYH11 CLEC3B SMAD7 LDOC1 S100A12 FUT1 SLC25A14
CTSD PFKL MAP1B SQLE RPRD2 ITM2A CBFA2T3 AKR1C3 IPO13 ZMAT3 CD48 STXBP2 MLLT3 AXL TPSAB1 MBP EPHA3 COMP MN1 HTRA1 ITGA8 NMNAT2 G6PD SYNE1 CCL19
SLC67A1 ACKR1 PXDC1 SCAMP4 SLC38A1 ACKR3 ATP2B1 CLIP3 SOX10 AMIGO2 REEP1 TRIM16 HSPB8 PNPLA6 RBPMS ATP6V0A1 BTBD2 ZNF586 ATP13A2 TFPI2 PARVB PIK3R3 RCAN2 S100A11 CBS
DLX5 P3H2 FOSB ATP9A PGGHG GALNT11 DACT1 CLU TPSB2 MYO9B SPRR2B NAGK RUBCN MAP7 GPX3 STK10 PLAC8 EPHX1 FHL1 JCHAIN SC5D TGFB1 EMP2 ATP6V0C MGLL
PGLS MAP1A COL9A2 EPS8 SFTPA2 NRG1 EXT1 PKN1 CYP51A1 CCDC92 CLIP2 EZR CYB5R1 DLC1 HMOX1 SLC39A8 ELMO1 AK1 GNG11 ASL PLAAT3 OPN3 PTGIS ADAMTS1 FTH1
CFH CYP1B1 CDKN1A UPP1 CALML3 AMDHD2 HMGCS1 TIMM22 RND3 ERBB3 DMBT1 ZNF580 COMT XAB2 SLC34A2 ITGBL1 NBEAL2 TES EHD2 FASN LMNA HLA-DQB1 KRT14 CLDN4 IGFBP4
IGFBP6 PAPSS2 CRIP1 UGDH CAPN1 UCHL1 MYO6 KRT7 CRISPLD2 AKAP9 FST SERPINE2 CREB1 DLGAP4 CA12 RAB8A VGF CRYAB SLC25A1 VAMP2
